Gene set: LGR4 knockdown 96h HEPG2
Species: Homo sapiens
Database: Enrichr library L1000 Kinase and GPCR Perturbations
Set type: genes differentially expressed after knockdown, knockout, mutation or overexpression of the named gene
Resource: https://clue.io/

Up-regulated or higher (300):
A4GNT, ACBD4, ACRV1, ADISSP, ADRA1A, AHI1, AKAP3, AKIRIN2-AS1, ANKRD36BP2, ANP32CP, APH1A, APOC4, AQP4, ASMTL-AS1, ATP8B1, B4GALNT1, BAZ1B, BBS10, BBS9, BRS3, BZW2, C19orf73, C1orf115, CACNA1G, CADPS,
CALD1, CARF, CCDC15, CCDC30, CCDC40, CCNP, CDH19, CDH9, CDX4, CHD2, CHST5, CMKLR2, CNGB1, CPLANE2, CPN2, CPT2, CRAT, CYP11B2, CYP27A1, CYP2D6, CYP3A4, CYP4A11, DAP, DBT, DDB1,
DLG4, DLK2, DMD, DNAJB14, DNAJC28, DND1, DPH5, DRICH1, EDA, EFNB1, EIF5B, EMCN, EOLA2, EPB41L4A-DT, EPHA3, EVI5, FAM182B, FBXL8, FBXO4, FBXW11, FDXR, FGF8, FN3K, FOCAD, FPGT,
FTO, FUT7, GABRA6, GABRG2, GABRR1, GAL3ST4, GALR2, GEMIN8, GFER, GFOD2, GIPC2, GJA9, GLP1R, GLRA3, GNA14, GOLGA8B, GOT1, GP5, GPATCH2L, GPR12, GRIN1, GRM2, GRM5, GUCY2D, H4C1,
H4C7, HESX1, HEXIM1, HGH1, HOXD9, ICE1, IFNA6, IFT122, IL17A, IL1RAPL2, INHA, INTS12, IQCK, IQSEC2, IZUMO4, KCNA4, KCNJ5, KCNK15, KCNQ4, KIAA0509, KIF17, KLF15, KLHL12, KNOP1, LAMC3,
LDAH, LIAS, LIMA1, LINC00588, LOC100130354, LOC100507619, LOC257152, LOC284244, LOC389906, LOC441601, LOC57399, LOC646934, LOC647070, LRP2BP, LRRC19, LTB4R, LY6G6E, MAGEB3, MAGEB4, MAGIX, MAP2K5, MAP3K13, MAPK4, MAPK8, MAU2,
MBTD1, MC2R, MCAT, MCF2L-AS1, MED16, MLLT10, MLNR, MMP15, MRPL18, MRPL52, MST1L, MTM1, MYBPH, MYCNOS, MYLK3, MYO7B, MYOG, N4BP3, NAT8B, NCAM2, NCAPH2, NDUFAF5, NEK1, NEU2, NPC1,
NPR3, NR2C1, NUDT7, NUP214, OR1A2, OR1E1, OR6A2, OR7A10, OR7C1, OSBP, OTUD7B, OVOL2, PCDHA10, PCDHGA1, PCDHGB5, PHEX, PHF20L1, PIWIL2, POU3F2, PPP2R3B, PPY2P, PRDM11, PRDM13, PREP, PREX2,
PRIM2, PRKCE, PSMD12, PTK2B, PTPN1, PTPRD, PYGO1, RAB30, RAD52, RAVER2, RBFA, RBMY2FP, RFX2, RFX3, RGS7, RHBDL1, RIMS2, RNF122, RPL13, RPL19, RPL27A, RPL37, RPL38, RPS24, RPS2P45,
RPS4X, RREB1, RRH, RTEL1, SARDH, SCARB1, SERPINA10, SHH, SIAH1, SIL1, SIRT5, SIX2, SLC1A3, SLC4A5, SLC6A5, SNX13, SOX18, SP4, SPAG16, SPIN2A, SPINT3, SPP2, ST8SIA5, STK11, SUPT20H,
SUV39H2, SYCE1L, SYNE1, SYNPO2L, TARS1, TBCC, TECTA, TEDC2, TEX41, TFR2, TIAM2, TIMM8A, TLE1, TLE2, TLL1, TLN2, TMA16, TMEM177, TNNI1, TNNI3K, TPSG1, TREH, TRIM13, TRIP11, TRMT11,
TRMT61A, TRMT9B, TSR3, TUB, TUBAL3, UCP1, URB1, USH2A, VENTXP1, VPS39, VPS53, WDR6, ZBTB3, ZBTB33, ZC2HC1C, ZCCHC14, ZFP69B, ZNF205-AS1, ZNF214, ZNF446, ZNF493, ZNF571, ZNF606, ZNF695, ZSCAN5A

Down-regulated or lower (300):
RBM48, BTBD8, PUM2, RPL23AP53, OAZ3, NAA50, IGLL1, FERMT1, SLC11A2, SMPD3, PKP2, MAPK13, ZNF536, VCL, FOLH1, DNAJC22, TPT1, PLA2G2E, PLSCR2, IFT22, LRCH3, NPY2R, SNTB2, RIMS3, IVL,
NPPC, RPLP0, CACNA1I, RUNX2, DDR1, DRG2, ALOXE3, DDB2, TUSC2, TCL1B, HOXB3, MAP3K6, IGHG1, DISC1, WNT1, PACS2, CNGB3, IKBKB, MTHFR, HTR3B, KIR2DL1, COLGALT1, SAP30L, TNFSF8, SLC9A3,
IL1RAP, CLTB, SYDE1, RNF38, RPL32, UBOX5, CASP7, TPRA1, FGF3, DGKA, CTNNA3, APPL2, ZNF510, PRDM2, CIITA, HRAS, STARD7, BECN1, FASLG, ZMAT4, ADARB2, DHX16, LINC01565, CA5B, ISG20L2,
MAP6D1, ERICH1, PZP, DCAF15, SH2B1, RPL41, PCNA, IL27RA, POFUT2, NUCLEOLIN, GABRG3, EEF1AKMT2, IDS, KRT85, POLR1HASP, ZNF35, CHRNA1, LPCAT3, CMA1, PILRB, HTR6, CYP2A7P1, EXTL3, ADAM28, PDZD7,
ST20, USP9Y, NUP85, AKR1C2, NOCT, CTSG, SPR, OSBPL10, DMTN, MPP3, SLC8B1, ELOVL4, KLK5, SMARCC1, TBL2, EBAG9, EMILIN2, LRP1, SLC18A1, KCNC4, FAM32A, LMTK2, TSC1, RERGL, NSD3,
GRM1, CCDC51, TYRO3, TBC1D10B, CABP1, SPSB3, PPP4R2, HRH1, MALT1, GAB1, JAG1, CPNE6, ABHD6, EGFR, PRDM4, SSH1, ANXA2P3, PBRM1, LZTS1, TMSB10, SIGLEC6, GRAMD2B, TMEM50A, CSDC2, BTF3,
EIF2AK1, STEAP1, CCRL2, PDE11A, IL36R, TRMO, TRMT2B, AEN, DHX30, SVIL, ANKLE2, KBTBD4, NCR2, PCBP3, ZFP64, LARP4B, TEX10, CAMKK2, BARX2, PTPRM, ZMYND11, TMPO, CDK5, CGGBP1, KCNK7,
GRIK5, OTUB2, SMURF1, GDF15, KCNJ6, EPB41L1, KRT23, POMC, BMI1, TUBA8, PSMD9, DZANK1, ADCY8, SMARCD1, MLL4, DRAP1, SSR1, CARD10, REEP5, POLDIP3, SENP2, SNED1, BMP1, RIMBP2, CNTNAP1,
BORCS8, NOTCH3, MFAP2, MCRS1, TP53AIP1, MSRB1, MECP2, CDC25A, GMEB1, UBR4, UBE3B, ADAMTS8, TM9SF4, AMBN, CDK4, HNRNPUL2, SYT13, DNM1, COIL, SYPL1, UBE2E1, MVP, NIN, PRDM16, SACM1L,
CLIC3, TM7SF3, BORCS6, ABCF2, PAX5, CTC1, TUBA1A, WDR4, PIGC, REPS2, CCNL1, SMG6, RPS19, STMN1, MAPKAPK3, THSD7A, AKAP6, ZMIZ2, VGLL4, ATP6V0C, E2F6, NRF1, HIVEP2, SLC6A4, LINC00312,
PPIA, DLX6, LGALS3BP, CWF19L1, CNTNAP2, TBX19, CRH, KAT6A, CARD14, PIDD1, KIAA1549L, PHF2, PEAK1, IGF1R, GLT8D2, PLD1, RRM1, MEAK7, KEL, OXCT2, BTN2A3P, SH2D1A, CHRNE, SEMA3B, MAF,
ANXA11, CEACAM3, UCP3, GNB1L, NRDC, SLC22A2, ANXA13, SH3TC2, ASAP3, ARIH2, ZNF562, MMP11, ZNF41, DNAJB12, C13ORF41, CTNNBIP1, CST8, ST3GAL2, AKR1C1, ELN, EEF1A1, AMOT, CCSER2, P4HA1, NCR1
